# BC-31-JL64_10uM

Organism: Homo sapiens
Source: Harmonizome dataset NIBR DRUG-seq U2OS MoA Box Gene Expression Profiles
Set type: drug perturbation
Association: gene-drug perturbation associations by differential expression of gene following drug perturbation
Measurement: gene expression by RNA-seq

Dose=10uM, Deferiprone (Novartis, 2972)

Increased expression (1):
- HDAC5 (histone deacetylase 5)

Decreased expression (4):
SCD, FDFT1, ACTG1, SH3D19

Link: https://pubchem.ncbi.nlm.nih.gov/compound/2972
